Set: CPC006 MCF7 6H-narciclasine-10.0
Species: Homo sapiens
Database: Enrichr library LINCS L1000 Chem Pert
Set type: genes differentially expressed after treatment with a drug or compound
Resource: https://clue.io/

Up-regulated or higher (262):
ARHGEF3, USP14, GLRX3, CD47, UGCG, H2BC4, CYP3A7, HFE, DPM2, GPC1, CETN1, PWP1, GALNT2, G3BP1, ANKRD6, CREB3L1, KLHL21, GCFC2, DHRS7, ACTN1, NPTN, HAVCR1, PRKAG2, ATP2B3, BCL7C,
CENPS, NUP93, ODR4, CD44, ABCA5, AK2, REG1CP, BAP1, XPNPEP1, CDC40, BHLHE40, PPP1CC, CYLD, C1orf116, TLCD3A, DGCR11, KLHDC8A, PLCE1, FAM174C, TAF1A, ATP2C1, C2orf42, BCL10, HIVEP3, EDEM3,
ITGB4, ADAMTS7, GOLGA1, RAD50, FGF5, GALNS, BAHCC1, PAX4, ELF5, BECN1, FAIM, NALF1, ANKRD17, RASL12, GOLGA2, DUSP5, LAP3, PTPRF, GPRASP3, GABRB2, HNRNPDL, COMMD10, TAF4, BIN1, CACNG5,
SH3BP5, DPYSL3, BAG4, ATRX, CPSF6, PNP, ATP11A, PGM5, EPB41L2, FOXC2, CFH, NPHP4, PRKAR1A, GUF1, TJAP1, CDH15, ATP5F1D, PCM1, IVNS1ABP, SMC1A, CCR9, DNAAF2, ATG9A, CA4, RNF167,
FGF13, ART1, F11R, NFIB, DLEC1, EIF5B, AQP1, COQ8B, DSTN, H2BC21, AIFM1, LMCD1, HNRNPAB, EHD2, ANXA4, ABCA6, CNPY2, PNMA2, ANXA11, ATAD3A, HINT1, GPR107, ATP2B1, FAM149B1, FAM153A,
SYK, COPZ2, COL2A1, SZRD1, CACNA1B, CEP76, WSB1, CCDC59, CTBP1, TACR1, AP2S1, KHSRP, CKAP4, CPD, GIN1, GZMA, C1orf54, COX16, DTNA, H2AZ1, APOC1, ZNF821, HEMK1, JPT2, EXOG,
YIPF2, OSGIN1, DAP, AMDHD2, EIF4E, DDAH2, APOO, CLN8, LHCGR, FLAD1, CACNG4, EN1, ARHGAP33, EGF, CCND2, FGF6, EGFR, CEP104, ATP5F1C, CGGBP1, HBB, TBC1D1, FMO2, CIAO3, HDAC6,
NABP1, GLP2R, SLC35A1, DGCR8, AASS, HNF4G, ARHGAP35, ECH1, DCAF11, GPR22, TCF3, JUN, DYRK2, PGR, ACKR4, PRKAR1B, BTN2A2, CHD8, KCNK1, BCKDK, NOX4, RBM10, RAB3GAP2, NPR2, HOXA1,
SORBS3, THEMIS2, GTF2E2, HNRNPA3, ARID5B, RAD51C, CHAF1A, P4HA2, INKA2, HOPX, CSTB, AKR1B1, URI1, PPP6C, TANK, KDM3A, GYPA, ATP10D, ANGPTL2, ADCYAP1, FZD3, ATXN10, DNAH6, CENPF, HLF,
BCLAF1, ZC3H7B, NOX5, CYB561, ARF3, CDC20, FOXF1, GARRE1, HOMER2, CERS4, BIRC5, UTP14A, GABRB3, B9D2, CAPN10, HAX1, RBM26, XBP1, ITGB1, EI24, ITPR1, CHMP1B, HCFC2, COLQ, ANKRD10,
CALU, CCL25, DYSF, FRY, PCGF2, MPC2, ADGRL4, ERAP1, CACNA1I, SPAG7, ASF1B, CLDN7

Down-regulated or lower (156):
CRK, ALDOA, AMELY, AKR7A3, HBQ1, HMMR, PRKACA, FAM163A, EML3, FLAD1, FAM135A, ACAA1, TALDO1, P2RY14, ANXA2P3, GFPT1, DKC1, ATF7IP, COMMD4, CACNA1S, RXYLT1, AGK, ADAMTS2, CHKA, MZF1,
PLPP1, MELK, DENR, AOAH, CASP3, ALDH6A1, CYP1A1, CRYBB1, HNRNPU, GATA3, DCTN3, TCAF1, CNTNAP1, HNRNPL, RETREG1, BCL6, CDC25A, SLC35F6, GRK2, DCAF6, TANC2, SBSPON, DRP2, PPIG, HLTF,
CPOX, DNAH3, NRAS, ASB8, CEACAM3, ACTL7A, BACE2, GRID2, BCKDHB, CLEC1B, ASAP3, VCAN, CD7, FAHD2A, IDH3A, CRISP3, ARID3B, RFX5, SINHCAF, FLJ13224, RNMT, ALDH9A1, GTF3A, CTNNA1, DDX47,
RMDN3, ATP6V0A2, CDT1, DIO3, ACTR5, EFCAB14, AGGF1, EZR, HDLBP, XPNPEP3, GGA1, EHF, CENPC, H2BC8, NPR1, PRKACB, ATP2A3, PFKL, CDK4, SUGCT, KANSL1L, GABBR2, RRP8, COL4A3, OXSM,
HHLA1, ATP8B2, CALHM2, COASY, GNPAT, CAPN2, CCDC30, IKBKE, GALNT10, CAPZB, ABCF3, AKAP10, DBR1, CPSF7, IL27RA, DHRS2, KIT, RBCK1, PTPRK, CASK, CYP7B1, BRD4, EED, NAV2, CTSD,
AMZ2, DYNC2LI1, AP3S2, P2RY2, CASC3, ADO, EXT2, CETN3, DNAJC9, IKBKB, DNAJB1, EIF1, RPL39L, GAD1, HEPH, TSEN2, FBP2, PRSS23, NRIP3, ATP7A, MCOLN1, DCAF8, HFE, FZD9, CNOT4,
CYP2E1, BTBD7, CACFD1, CHST3, CUL3, COPB2
